CPC013 PC3 24H-BRD-K69569876-10.0
Homo sapiens, Enrichr library LINCS L1000 Chem Pert

Set type: genes differentially expressed after treatment with a drug or compound
Resource: https://clue.io/

Up-regulated or higher (12):
- ATP9B (ATPase phospholipid transporting 9B)
- REX1BD (required for excision 1-B domain containing)
- BCAT1 (branched chain amino acid transaminase 1)
- CENPQ (centromere protein Q)
- GABRP (gamma-aminobutyric acid type A receptor subunit pi)
- FUT9 (fucosyltransferase 9)
- GYS1 (glycogen synthase 1)
- DOCK9 (dedicator of cytokinesis 9)
- AKT3 (AKT serine/threonine kinase 3)
- ACTL8 (actin like 8)
- VIPAS39 (VPS33B interacting protein, apical-basolateral polarity regulator, spe-39 homolog)
- RRAGA (Ras related GTP binding A)

Down-regulated or lower (43):
ABCA5, ABR, ADARB1, ADCK2, ANO2, ARFIP2, CACNB2, CALU, CYP51A1, DNAI2, DNM1L, DTNA, EDA2R, GM2A, HAVCR1, HDC, HIP1R, HUWE1, IMPDH1, KIF3B, KLHL26, MPZL1, NFIB, NOX4, NOX5,
NPAS2, NPEPL1, NQO2, PHKA1, PKLR, PPP1R14B, PSMB1, RADX, REEP4, RGS5, RPA1, RPL18, RREB1, SOX11, SYNRG, TBC1D1, USP15, WSB2
